mafenide-2124
Homo sapiens, Harmonizome dataset CMAP Signatures of Differentially Expressed Genes for Small Molecules

Set type: small molecule perturbation
Association: gene-small molecule associations by differential expression of gene following small molecule perturbation
Measurement: gene expression by microarray

Increased expression (98):
ABHD18, APOBEC3G, ARHGAP35, ARNT, ATXN7L1, B9D1, BCAN, BFSP1, CCDC88A, CD79A, CDKN1C, CEP162, CEP72, CPT1A, DAPK3, DEPP1, DNAJB5, DNAJC28, EFR3B, ESRRA, ETV4, FARP2, GBF1, GOLGA2, GPR37,
GREM1, HOOK1, HTR7, IFI6, IFT70A, IGF2BP3, IL6ST, KIAA0485, KIF1C, KIF5C, LIG3, MAPK8IP2, MYH10, NFIX, NOP14-AS1, NPTXR, PACS1, PALMD, PDK4, PHF3, PIDD1, PIGC, PLEKHB1, PLEKHO1, PPP1R13B,
PROC, PRR14L, PRR4, PTPRR, PYCR1, QTGAL, RALGDS, RBFOX1, RBL2, REST, RHOT2, ROR1, RPL13P5, RPS4Y1, RUNX1-IT1, SAMSN1, SARM1, SEMA3B, SETD2, SH3BP2, SLC48A1, SMARCA1, SMC1A, SOAT1, SOX12,
SPIN1, ST8SIA4, TAB1, TM4SF1, TMEM231, TRIM62, TRPC1, UBE2G2, UNKL, USP7, VGLL1, VIPR2, ZBTB43, ZC3H7B, ZFHX3, ZFP36L1, ZNF140, ZNF385D, ZNF44, ZNF668, ZNF76, ZNF783, ZNF787

Decreased expression (98):
- ABCA3 (ATP binding cassette subfamily A member 3)
- ABCF3 (ATP binding cassette subfamily F member 3)
- ABHD17B (abhydrolase domain containing 17B, depalmitoylase)
- ADAM15 (ADAM metallopeptidase domain 15)
- AFAP1 (actin filament associated protein 1)
- ALDH2 (aldehyde dehydrogenase 2 family member)
- AMT (aminomethyltransferase)
- ANKFY1 (ankyrin repeat and FYVE domain containing 1)
- ARRB2 (arrestin beta 2)
- ATP7B (ATPase copper transporting beta)
- BAG4 (BAG cochaperone 4)
- BCL11B (BCL11 transcription factor B)
- C1orf105 (chromosome 1 open reading frame 105)
- CCDC85C (coiled-coil domain containing 85C)
- CDON (cell adhesion associated, oncogene regulated)
- CGREF1 (cell growth regulator with EF-hand domain 1)
- CILK1 (ciliogenesis associated kinase 1)
- CIRSR (corepressor of RBPJ and splicing regulator)
- CLCN5 (Cl-/H+ antiporter 5)
- CMKLR2 (chemerin chemokine-like receptor 2)
- CNNM1 (cyclin and CBS domain divalent metal cation transport mediator 1)
- COBL (cordon-bleu WH2 repeat protein)
- CORO2A (coronin 2A)
- DBR1 (debranching RNA lariats 1)
- DNAJC17 (DnaJ heat shock protein family (Hsp40) member C17)
- EFNA3 (ephrin A3)
- EHD3 (EH domain containing 3)
- EHF (ETS homologous factor)
- EN1 (engrailed homeobox 1)
- ERN2 (endoplasmic reticulum to nucleus signaling 2)
- FAAP100 (FA core complex associated protein 100)
- FAM53B (family with sequence similarity 53 member B)
- FBRS (fibrosin)
- GCNT2 (glucosaminyl (N-acetyl) transferase 2 (I blood group))
- GJC1 (gap junction protein gamma 1)
- GLMN (glomulin)
- GNAZ (G protein subunit alpha z)
- GNB1L (G protein subunit beta 1 like)
- GOLGA8B (golgin A8 family member B)
- GPATCH2L (G-patch domain containing 2 like)
- GPR176 (G protein-coupled receptor 176)
- GPR39 (G protein-coupled receptor 39)
- GPRASP1 (G protein-coupled receptor associated sorting protein 1)
- H2AC25 (H2A clustered histone 25)
- H2BC11 (H2B clustered histone 11)
- HDHD3 (haloacid dehalogenase like hydrolase domain containing 3)
- HIRA (histone cell cycle regulator)
- HOXC5 (homeobox C5)
- HSF2BP (heat shock transcription factor 2 binding protein)
- IFT54 (intraflagellar transport 54)
- IL17RA (interleukin 17 receptor A)
- KCNJ12 (potassium inwardly rectifying channel subfamily J member 12)
- KCTD20 (potassium channel tetramerization domain containing 20)
- KIAA0753 (KIAA0753)
- KIAA0894
- LINS1 (lines homolog 1)
- LONRF3 (LON peptidase N-terminal domain and ring finger 3)
- LRIG2 (leucine rich repeats and immunoglobulin like domains 2)
- LRP5L (LDL receptor related protein 5 like (pseudogene))
- MACF1 (microtubule actin crosslinking factor 1)
- MAGEH1 (MAGE family member H1)
- MBTD1 (mbt domain containing 1)
- MITF (melanocyte inducing transcription factor)
- MRPL52 (mitochondrial ribosomal protein L52)
- MXD3 (MAX dimerization protein 3)
- NACA2 (nascent polypeptide associated complex subunit alpha 2)
- NPFFR1 (neuropeptide FF receptor 1)
- OR7E47P (olfactory receptor family 7 subfamily E member 47 pseudogene)
- PAQR6 (progestin and adipoQ receptor family member 6)
- PCOTH (prostate and testis expressed opposite C1QTNF9B and MIPEP)
- PEX26 (peroxisomal biogenesis factor 26)
- PGAP1 (post-GPI attachment to proteins inositol deacylase 1)
- PITPNM1 (phosphatidylinositol transfer protein membrane associated 1)
- PLEKHF1 (pleckstrin homology and FYVE domain containing 1)
- PLXNB3 (plexin B3)
- POLR1HASP (POLR1H antisense, pseudogene)
- PRAME (PRAME nuclear receptor transcriptional regulator)
- PRKAA2 (protein kinase AMP-activated catalytic subunit alpha 2)
- QSER1 (glutamine and serine rich 1)
- RAB3A (RAB3A, member RAS oncogene family)
- RAC3 (Rac family small GTPase 3)
- RIN1 (Ras and Rab interactor 1)
- RPS17P5 (ribosomal protein S17 pseudogene 5)
- RRN3 (RNA polymerase I transcription factor RRN3)
- SLC43A1 (solute carrier family 43 member 1)
- SNHG20 (small nucleolar RNA host gene 20)
- SNX17 (sorting nexin 17)
- TEDC2 (tubulin epsilon and delta complex 2)
- TPCN1 (two pore segment channel 1)
- TSPAN8 (tetraspanin 8)
- TSPYL2 (TSPY like 2)
- VGLL3 (vestigial like family member 3)
- YJU2B (YJU2 splicing factor homolog B)
- ZBTB48 (zinc finger and BTB domain containing 48)
- ZNF408 (zinc finger protein 408)
- ZNF606 (zinc finger protein 606)
- ZNF671 (zinc finger protein 671)
- ZNF767P (zinc finger family member 767, pseudogene)
